Set: LJP006 HME1 24H-PF-562271-10
Species: Homo sapiens
Database: Enrichr library LINCS L1000 Chem Pert
Set type: genes differentially expressed after treatment with a drug or compound
Resource: https://clue.io/

Up-regulated or higher (123):
ANO1, ANKRD46, IDS, ATF3, SFRP4, RNF128, PROM1, CD3E, KCNAB2, SHANK2, CCL20, CTSB, FOSB, SCG2, AOC1, FBP1, ENO2, IGFBP2, SST, CALB1, GALNT6, SERPINA3, RGS5, HRG, CD302,
CLU, ADD3, MYCN, PLCB1, LYN, CRABP1, MMP1, EPHA3, ALDH2, CD84, GP2, STMN2, COL3A1, CERS6, HLA-DMA, TYROBP, EPHX1, ABCB1, SDC2, NAP1L3, RTN3, AQP1, IFITM1, FABP6, TSPAN7,
TFPI, SH2D1A, CADM1, PTCH1, CALML4, EPHB2, PCBP2, IL2RG, GRN, RAMP1, AMFR, CXCL8, BCHE, PTPRO, MATN2, VNN1, GAP43, MAGEA6, GC, RHOBTB3, TFF3, CD44, TUSC3, CYP26A1, VTCN1,
LTBP1, RPS5, PTPRD, LEFTY1, SLC7A8, TMT1A, XIST, ITFG1, MAOA, GUK1, RCBTB2, SERPINA5, IL17RB, NDRG1, F12, SEPTIN6, SNAP25, RPL31, STC1, RBP1, CYBB, PRKAR2B, SEL1L3, PEX11A, CTSZ,
RNASET2, EGR1, ATP2B2, LRRC17, CREB1, ZNF423, TMEM45A, NUPR1, EIF5A, MMP12, FGL2, GPM6A, OVGP1, CD4, MAGEA3, MAN1A1, MLLT11, GUCY1A1, TFDP2, IER3, SERPINF1, MXI1, IGFBP3

Down-regulated or lower (71):
- PLK1 (polo like kinase 1)
- TM4SF1 (transmembrane 4 L six family member 1)
- PACSIN2 (protein kinase C and casein kinase substrate in neurons 2)
- KRT15 (keratin 15)
- KRT14 (keratin 14)
- IRS2 (insulin receptor substrate 2)
- DDIT4 (DNA damage inducible transcript 4)
- CAB39 (calcium binding protein 39)
- SFN (stratifin)
- S100P (S100 calcium binding protein P)
- TRIM29 (tripartite motif containing 29)
- NNMT (nicotinamide N-methyltransferase)
- CCNB2 (cyclin B2)
- PTX3 (pentraxin 3)
- ELOVL1 (ELOVL fatty acid elongase 1)
- MMP7 (matrix metallopeptidase 7)
- TUBB6 (tubulin beta 6 class V)
- MTUS1 (microtubule associated scaffold protein 1)
- VCP (valosin containing protein)
- FHL2 (four and a half LIM domains 2)
- RPS4Y1 (ribosomal protein S4 Y-linked 1)
- CDC20 (cell division cycle 20)
- LAMB3 (laminin subunit beta 3)
- STOM (stomatin)
- CCNA2 (cyclin A2)
- PSD3 (pleckstrin and Sec7 domain containing 3)
- MYOF (myoferlin)
- CA2 (carbonic anhydrase 2)
- REXO2 (RNA exonuclease 2)
- TUBB3 (tubulin beta 3 class III)
- ANXA3 (annexin A3)
- BIN1 (bridging integrator 1)
- PNP (purine nucleoside phosphorylase)
- TRAM2 (translocation associated membrane protein 2)
- FOSL1 (FOS like 1, AP-1 transcription factor subunit)
- DKK1 (dickkopf Wnt signaling pathway inhibitor 1)
- PSMA7 (proteasome 20S subunit alpha 7)
- ATP1B1 (ATPase Na+/K+ transporting subunit beta 1)
- UBE2S (ubiquitin conjugating enzyme E2 S)
- XBP1 (X-box binding protein 1)
- HSPA8 (heat shock protein family A (Hsp70) member 8)
- TACSTD2 (tumor associated calcium signal transducer 2)
- PUF60 (poly(U) binding splicing factor 60)
- AURKA (aurora kinase A)
- RRM2 (ribonucleotide reductase regulatory subunit M2)
- MET (MET proto-oncogene, receptor tyrosine kinase)
- TRAPPC3 (trafficking protein particle complex subunit 3)
- MALL (mal, T cell differentiation protein like)
- RPS11 (ribosomal protein S11)
- PMP22 (peripheral myelin protein 22)
- GPRC5A (G protein-coupled receptor class C group 5 member A)
- USP22 (ubiquitin specific peptidase 22)
- ARNT2 (aryl hydrocarbon receptor nuclear translocator 2)
- TGFBR2 (transforming growth factor beta receptor 2)
- SLC16A3 (solute carrier family 16 member 3)
- CAVIN1 (caveolae associated protein 1)
- TYMS (thymidylate synthetase)
- IARS1 (isoleucyl-tRNA synthetase 1)
- SERPINB5 (serpin family B member 5)
- PXDN (peroxidasin)
- AHNAK2 (AHNAK nucleoprotein 2)
- TFAP2C (transcription factor AP-2 gamma)
- DNAJB1 (DnaJ heat shock protein family (Hsp40) member B1)
- GABRP (gamma-aminobutyric acid type A receptor subunit pi)
- H2AX (H2A.X variant histone)
- MPRIP (myosin phosphatase Rho interacting protein)
- PCNA (proliferating cell nuclear antigen)
- UBE2C (ubiquitin conjugating enzyme E2 C)
- BLVRA (biliverdin reductase A)
- LTF (lactotransferrin)
- SMAD3 (SMAD family member 3)
